# CSK knockdown 96h A549

Organism: Homo sapiens
Source: Enrichr library L1000 Kinase and GPCR Perturbations
Set type: genes differentially expressed after knockdown, knockout, mutation or overexpression of the named gene
Resource: https://clue.io/

Up-regulated or higher (300):
ABCD1, ACIN1, ACTR8, ADAM20, ADAM30, ADCYAP1, ADGRB1, AKAP13, AKIRIN2-AS1, ALOX12P2, ANGPT2, ANK1, ANKRA2, APOE, ARHGEF15, ASIC2, ASMTL-AS1, ATG13, B3GALT2, B3GAT1, B4GALT1, BARX1, BPY2, BRAF, BTNL2,
C1QTNF1, C2CD2L, C8B, CACNA1E, CACNA1F, CACNA1I, CAPN10, CASD1, CATSPERG, CCDC121, CD2BP2, CDADC1, CEP41, CETN1, CFAP410, CHRM4, CNTFR, COQ9, CRHR2, CRYBG2, CRYGA, CSF2, CSNK1E, CST8, DCAKD,
DEPDC5, DIO2, DKFZP434A062, DNASE1L2, DOK2, DRD4, DTNA, DTX3, ECE1, EFNB1, EPHA1, EPM2A, ERBB3, ERN1, EXTL1, EYA3, FAM204A, FBLN2, FGF23, FICD, FJX1, FOXL1, FOXN1, GABRR1, GAPDHS,
GATA1, GATA6, GLP1R, GNAT2, GNRH2, GOLGB1, GORASP2, GPR27, GPR32, GRIK4, GRIN2A, GRM7, GSTM5, GTPBP1, H1-6, H2BC11, H2BC15, H4C13, H6PD, HADHB, HHLA1, HIF3A, HOXC13, HOXD10, HS6ST1,
HTR2C, IFNA4, IGF2-AS, IGLV6-57, IL36R, IMPG2, IQSEC2, IQSEC3, IRAK3, IRX5, ITPKA, JAK3, JCAD, JRK, KCNB2, KCNC1, KCNJ14, KCNQ1DN, KIF1A, KIR2DL1, KIR2DL3, KIR2DS1, KIR2DS3, KIR2DS4, KIR3DX1,
KLF8, KLHL35, KRT37, KRT38, LAMB4, LAMTOR5, LARGE1, LGALS13, LIG3, LILRP2, LINC01565, LOC100131825, LOC145678, LOC441601, LOC79999, LORICRIN, LPL, LUZP1, LUZP2, LY6G6E, LY9, MAPKAPK5-AS1, MAS1, MASP1, MBL1P,
MC2R, MCF2L-AS1, MEAF6, MGAT3, MMP1, MRPL41, MS4A2, MSI1, MTHFR, MUS81, MYLK3, NAGLU, NEBL, NECTIN1, NEU2, NEUROD4, NIPAL2, NPR1, NUDT7, NXN, OR10J1, OR1F2P, OR2F1, OR2H2, OR52A1,
OR7E19P, OSBPL7, OSGIN2, OTOF, OXCT2, PACC1, PAPPA2, PARP11, PCDHA3, PCDHGB5, PDIA2, PDZRN4, PHF24, PI4KA, PIK3CD, PIK3R4, PKNOX2, PLA2G2E, PLA2G5, PLAAT2, PLAC4, POFUT2, PPIL6, PPP1R2, PPP1R2C,
PRDM13, PRMT2, PROP1, PRX, PSG1, PTCH2, RAB6B, RAB7A, RALYL, RAPGEF4, RASAL1, RASSF8, RBPJL, RCVRN, RFX3, RGS6, RGS7, RND2, RPL35A, RPL3L, RPS28, RSPH14, RSRP1, RYR3, SCIN,
SCN2B, SEMA4F, SEMA4G, SEMA6A, SENP5, SERPINI2, SH3GL2, SLAMF8, SLC10A2, SLC12A4, SLC14A2, SLC26A1, SLC28A2, SLC30A4, SLC6A9, SLC8A2, SNN, SP100, SPAG11A, SPINK4, SPMAP2, SRRT, SSPN, ST3GAL2, ST3GAL4,
STX6, SYNGR1, TAC3, TAF1C, TBC1D22B, TBC1D29P, TBC1D2B, TBC1D30, TBX1, TCEAL4, TEX15, THRB, TIMM50, TLL2, TLX3, TMPRSS6, TNFSF18, TP53BP2, TP53I11, TRAPPC13, TRBV10-2, TRGV5, TRIM23, TRIP11, TRPM6,
TSPY1, TUB, U2AF1, UBE2I, UBE3A, UGGT1, WNT1, WSCD2, ZBTB43, ZC3H7B, ZIC4, ZIM2, ZKSCAN3, ZNF154, ZNF214, ZNF225, ZNF302, ZNF324B, ZNF345, ZNF460, ZNF586, ZNF614, ZNF771, ZNF835, ZZEF1

Down-regulated or lower (300):
SIVA1, PSAP, DLGAP2, RAD51B, FOXM1, KSR1, GMPPA, CYP2A7P1, FAM3A, SKP2, YY1AP1, SKIC2, CA5A, MRPS31, PPAN, OVOL2, KAZALD1, PPP4R2, PNLIP, KCNV2, MCM10, GIPR, FRG1, PAPOLB, NUP155,
FBXO7, OAZ1, CKAP2, ARMC8, NOL10, TJP1, VWA7, FTL, OR2J2, LHPP, PHB2, MAN2B1, TAF9B, CSK, RANBP3, SP3, WDR59, CHAF1A, RBMX2, SUPT20H, LIM2, WIPF2, SLC49A3, YARS2, CHAF1B,
SETD4, RPL21, RASSF7, SMYD5, LOC220077, ANKS1B, TYK2, MAP2K2, ANXA4, THADA, C2CD5, MAP2K5, PLD1, HSPB1, LIAS, CUTC, CYLC1, PTPRS, NOP14-AS1, F2RL3, DCAF17, H4C6, RAD54B, ABCF2, GDAP2,
HSD17B10, VENTX, KLHL7, ESR1, CRHR1, DRD2, PFN1, SLC7A5, IFT122, SLC18A3, SMIM2, ZNF41, FAABTP, DDX28, ZNF280B, ELF2, FBXO21, HCG4, SMARCAL1, KDM4D, ABCC9, RPGRIP1L, NUP188, MSH4, GMEB1,
LOC399904, LBX1, THAP10, BIRC5, TNPO3, DEAF1, STYXL1, ASPM, WRAP53, ZNF484, ANXA1, TOP3A, IL22, PAK6, CASKIN2, PARP12, NRDE2, BAZ2A, TAF12, NEIL3, NUP205, HDAC3, PRKAA1, UTP18, MTHFSD,
SARDH, FAM76A, TXNL4B, CSRP1, GNG12, TGFBI, RPS24, RPLP0, MLST8, HUNK, AGFG1, KIF18B, POLR1E, POLR3F, MGAT5, PTBP1, PEX1, APTX, BTBD2, DNAH2, LOC100506571, HUS1, CARM1, ETV2, OGG1,
HERC3, CLGN, AP4E1, LSM4, PLK4, ZNF143, IL26, CYRIB, LILRA1, NPHP4, SENP3, KCNK13, SAFB2, NABP2, PUS1, RPS4X, ZNF205-AS1, MYCNOS, EXOSC1, ELAC1, NCLN, PRIM2, RAB40AL, TTC21B, APAF1,
MAP3K12, RNF31, PCBD1, LFNG, LSM5, OR7E24, C5AR2, H3-4, RPL13A, CENPT, CCHCR1, CENPI, ZBTB33, TIMELESS, CDC25B, UCP3, XYLB, CDKN2D, TOMM22, GOLT1B, HEXA-AS1, DHX34, PTMS, MATN1, TUBB7P,
DBF4B, PPIC, PTPN18, NCAPH2, COL18A1, KRT19P2, PSMB6, DHX35, GFER, AVPR1A, TRPC3, RNF5, ZNF556, CCR8, TYW2, ZNF576, ZNF76, VRK3, TBC1D10B, SAC3D1, ATF6B, DELEC1, HAX1, SPR, CPA2,
PPARA, PPFIA2, AMELX, JMJD6, AMOT, MAPT, TRIM66, NUDT13, NDUFAF3, POLRMT, PGAM1, KCNIP2, SNRPB, ACTB, NCAPG2, TOP3B, SOX1, KLK15, OR2W1, IRGC, ASB4, DENND4B, ASMT, GALR1, ANGEL2,
PRMT2IP, GPR135, PARD3, IBSP, CDK5R2, SCAF11, CDK13, ACAA2, BRCA2, MKS1, MSL2, SP3P, FAM86C1P, CYTH3, SNTB2, CENPA, BUB1, ORC5, SHOX, TAB1, GTSE1, FASTK, SKIC8, INVS, FOXN2,
CEP43, GLP2R, SLC7A4, ZCCHC4, KDM4C, ERCC8, KPNA2, ASCL2, MATN4, NUDC, INPP5J, CENPM, GABRA4, FAIM2, ENTPD2, ENOX2, ANP32CP, TFPI2, NME1, CPNE3, DEPDC1, PSMC3IP, GPR25, FAM66D, GPBP1L1
